# Genes Up-Regulated In Expression In VUB01 Vs VUB03 MPCs GSE7177

Organism: Homo sapiens
Source: Enrichr library HDSigDB Human 2021
Set type: gene signatures collected for Huntington's disease research
Resource: https://www.hdinhd.org/

Genes (115):
AASDHPPT, ABHD10, ADIPOR2, ALG10, ALG10B, ANAPC10, ANKRD27, AREL1, ARPP19, BAX, BDP1, BRD1, CCDC82, CEP170, CERS6, CGGBP1, CHURC1, CRMP1, CTNNA1, DDX3Y, DPF2, DUS4L, DUSP16, EDF1, EIF1AX,
EIF1AY, EIF3J, EXOC5, FERMT2, FLI1, FXYD5, GFM1, GLOD4, GNE, HEBP2, HMG20B, IMPA1, IRX2, ITGB1, KDM5D, KLC1, KLHL20, KMT2C, MED1, METTL21A, METTL4, MFN1, MOB4, MTMR10, MTMR2,
NAPRT, NHLRC2, NLGN4X, NLGN4Y, NSMCE1, ORMDL1, OTUD6B, PALB2, PEX13, PGGT1B, PHIP, PKIB, PLEKHF2, PLS1, POLR3C, PPIL4, PPP1CB, PPP1R2, PPP1R2B, PPP1R2P1, PPP2CB, PSPH, QRSL1, RAD23B, RBPJ,
REEP3, RP9, RPS26, RPS26P11, RPS4X, SASH1, SEC23B, SEPTIN11, SMU1, SRPK2, SRR, SSR3, STT3A, STX2, STYX, SUDS3, SYNE1, TDP2, TFCP2, THSD4, TOB1, TRIM58, TSHZ3, UBR5, UPF3A,
UQCRC1, USP9Y, WDR47, WLS, XPO7, ZBTB8A, ZCCHC10, ZFAT, ZFP1, ZNF217, ZNF512, ZNF878, ZNF880, ZXDA, ZXDB

Study: GSE7177
